Signature: IGF 1
Species: Homo sapiens
Database: PTMsigDB
Category: sites that change under a treatment, curated by PhosphoSitePlus

Proteins with sites that go up (22):
- SGK1 (serum/glucocorticoid regulated kinase 1): S422 up; PMID 10191262, 15461589, 12023960
- STK3 (serine/threonine kinase 3): T117 up; PMID 20231902, 20086174
- GSK3B (glycogen synthase kinase 3 beta): S9 up; PMID 15657067, 11035810, 14713298, 15950778, 15772344, 15448698
- RAF1 (Raf-1 proto-oncogene, serine/threonine kinase): S259 up; PMID 15772344, 12048182
- MTOR (mechanistic target of rapamycin kinase): S2481 up; PMID 20686120, 20501647
- RPS6 (ribosomal protein S6): S235 up; S236 up; PMID 17234785, 25762619
- MAPK14 (mitogen-activated protein kinase 14): T180 up; Y182 up; PMID 17123942, 21215800
- NUAK1 (NUAK family kinase 1): S600 up; PMID 16488889, 15060171
- HTT (huntingtin): S419 up; PMID 12062094, 18772195
- RPS6KB1 (ribosomal protein S6 kinase B1): S447 up; T444 up; T412 up; PMID 15070696, 12014987, 12149254, 11145615, 11872747, 15657067 and 7 more
- PDPK1 (3-phosphoinositide dependent protein kinase 1): Y373 up; Y376 up; PMID 20044479, 20643654
- FOXO1 (forkhead box O1): S256 up; T24 up; S319 up; PMID 11980723, 10358075, 11237865, 15934941, 11311120
- MDM2 (MDM2 proto-oncogene): S166 up; PMID 11504915, 15169778
- GSK3A (glycogen synthase kinase 3 alpha): S21 up; PMID 11035810, 15950778, 15772344
- MAP2K1 (mitogen-activated protein kinase kinase 1): S222 up; S218 up; PMID 18056704, 25638159
- ERBB2 (erb-b2 receptor tyrosine kinase 2): Y1248 up; PMID 17157789, 19205871
- PREX1 (phosphatidylinositol-3,4,5-trisphosphate dependent Rac exchange factor 1): S1169 up; PMID 21042280, 23899556
- FOXO3 (forkhead box O3): T32 up; S253 up; S315 up; PMID 15060171, 20643654, 11154281, 10102273
- BAD (BCL2 associated agonist of cell death): S75 up; S99 up; PMID 15121878, 20179209, 16702951, 15334055
- IGF1R (insulin like growth factor 1 receptor): Y1161 up; Y1165 up; Y1166 up; PMID 7493944, 7588225, 20101208, 20647329, 18566589, 21215800 and 1 more
- AKT2 (AKT serine/threonine kinase 2): S474 up; PMID 9374542, 12048203, 17908691, 10822383, 11319165
- AR (androgen receptor): S792 up; S215 up; PMID 11404460, 14555644
